# Genes Up-Regulated In dSPNs Of zQ175DN Vs WT PMID32681824

Organism: Mus musculus
Source: Enrichr library HDSigDB Mouse 2021
Set type: gene signatures collected for Huntington's disease research
Resource: https://www.hdinhd.org/

Genes (164):
Asic2, Cdk14, Fstl5, Robo1, Ildr2, Pbx1, Dpp10, Nr3c2, Vsnl1, Vav3, Svop, Trpc7, Zfhx3, Kcnh1, Stxbp6, Snrpn, Strip2, Upp2, Zbtb20, Meis1, Greb1l, Erbb4, Arsb, Pcdh9, Syn3,
Sgcd, Lmo3, Cacna1c, Ehbp1, Grip1, Dgkg, Kif26b, Bcl11a, Slc4a10, Gpm6a, Frmd5, Ube3a, Galnt16, Rimbp2, Ppp2r3a, Ldb2, Srgap3, Prkar1b, Garnl3, Mgat4c, Dnajc6, mt-Co2, Sfmbt2, Syndig1, Olfm3,
Cacna1d, Gab2, Cdh12, Eif4g3, Hcn1, Scn9a, mt-Co1, mt-Co3, Bicd1, Celf4, Baz2b, Acyp2, Col25a1, Ank2, Ralyl, Gpr149, Npas3, Lhfpl3, Astn2, Atp1a3, Atxn7l1, Sgcz, Ebf1, Nell2, Plekhm3,
Magi1, Camta1, Lrfn2, Tmem117, Srrm4, Lpp, Ralgps1, Ptchd4, Grm8, Kif5a, Pcdh10, Cacna1a, Esrrg, Kctd8, Stxbp5l, Setbp1, Tenm3, Pou6f2, Nrxn1, Onecut2, Lrp1b, Agbl4, Kcnh7, Usp29, Scaper,
Slc9a9, Ust, Klf12, Lrrtm4, Tnrc6b, Hivep3, Sema6d, Nagk, Dync1i1, Cbx4, Osbpl10, Brinp3, Cntn6, Ppfia2, Tnr, Eefsec, Ano4, Lsamp, Pdzrn4, Arid5b, Magi2, Dscaml1, Adarb2, Ablim1, Dlc1,
Tcf4, Cdh18, Epha6, Tenm1, Polr2a, Gpc6, Rnf180, Runx2, Prickle2, Dmd, Syp, Gmds, Pcdh11x, Exoc6b, Htr2c, Hecw1, Rbfox3, Enah, Khdrbs2, Kcnip4, Nrg3, Edil3, Gria1, Dok6, Pid1,
Frmd4a, Atp9a, Stmn2, Mgll, Tmem178b, Gabrb2, Wdfy3, Chd9, Foxn3, mt-Atp6, Tox, Nova2, Cmip, Csmd2

Study: PMID:32681824
